Gene list: LJP006 HT29 24H-PHA-793887-0.37
Species: Homo sapiens
Database: Enrichr library LINCS L1000 Chem Pert
Set type: genes differentially expressed after treatment with a drug or compound
Resource: https://clue.io/

Up-regulated or higher (37):
HLA-DOB, LGMN, MYO1B, GDF15, ALDH1A3, CDKN1A, ABHD2, DKK1, UCP2, ABCC5, DSP, MAPKAPK2, TSPAN13, NT5E, LAMC2, LEF1, CYP1B1, H2BC12L, AAMDC, CLCN3, H2BC5, DYRK3, AKR1C1, NQO1, FHL2,
STX1A, PLOD2, SERPINB5, TUFT1, GREM1, CEBPA, TSPAN6, AKR1C2, SPINT2, TENT5A, PHLDA2, EPCAM

Down-regulated or lower (41):
AK4 ANK3 ANP32A ARHGDIB CD9 DCLK1 DHRS2 DLK1 DPYSL2 EFEMP1 ETV1 FBN2 GATA2 GUSBP11 IFI16 IGHM IGLV2-23 KIF20A LOXL1 LPAR1 LRRC17 LTF MCM5 MYB NRN1
PARP2 PCP4 PLEKHJ1 POLE2 PRUNE2 PSRC1 RFTN1 S100A12 SCD SERPINA1 SNX7 SORL1 SPARC VCAN ZFP36L2 ZNF22
